# Regulation of stem cell (SC)-islet graft response to immune attack in stem cell-derived islets, Exposure to allogeneic peripheral blood mononuclear cells (PBMCs)

Organism: Homo sapiens
Source: BioGRID ORCS
Library: Brunello (human) (CRISPRn, knockout, Cas9)
Format: in vivo, positive and negative selection
Genes scored: 11689
Analysis: FDR
Hit criterion: Score.2 (FDR) >= 0.6989
Study: Sintov E (2022), PMID 36055241

Hit genes with a positive fold change value increase survival of SC-islet graft cells under immune attack upon KO|Hit genes with a negative fold change value increase sensitivity of SC-islet graft cells to immune attack upon KO

Hits (654):
HNRNPA1L3, CXCL10, ATXN1, EEA1, HNRNPA1, KBTBD6, MVK, RECQL, SMC6, B2M, KXD1, MICOS13, KLF12, ZNF613, URB1, M6PR, LGALS8, FEN1, SIPA1L2, FSD1, SH3BP4, MMP24, CNPY2, RNF149, FASTKD1,
ZNF14, CXCL5, HLA-A, KMT2E, SATL1, STAT1, CHUK, PDK4, NIP7, ZDHHC6, TNRC6B, UBXN10, NR3C1, SGIP1, CHRAC1, SEC24C, SLC35D1, TRAPPC5, PTPRG, SRP9, EIF2S1, MOAP1, GBP2, NUP214, SLC12A4,
ZNF441, FAM76A, RAVER1, ASB9, NUDCD1, ZNF529, CCDC14, DZANK1, HEATR3, UVRAG, LRRC26, CDH4, SWAP70, ABCE1, ATP6V1B2, TOR2A, LTO1, SPON1, ZNF432, RASSF8, NAT1, PARD6B, TAP1, STXBP4, ZFP62,
HERC4, GLP1R, FASTKD5, ZC3H14, PPP3R1, PRKCD, TAPT1, RPL28, CHMP5, DOCK9, PSEN2, HERC2, SLC25A1, ZNF383, C1orf122, SCGN, CD37, TBKBP1, SAFB, TUT7, ZNF511, SETD9, CSDE1, HSD17B12, ZNF568,
UBTD1, TRIM8, NR4A2, HIVEP3, ALG5, ABHD10, MB21D2, CUL9, MAN1A2, GNG3, ARL6, FARSA, FGL1, PLD3, CD109, COLGALT1, BATF, SFPQ, IPO4, DCLRE1C, LRRC8D, EPS8L1, HSPA9, GDAP1L1, NOLC1,
SLC38A1, CCDC150, TMEM205, MAML2, RPL5, EMSY, USP47, CACNA1C, SYT10, METTL16, SLC16A3, DPH7, LRRC27, JAK1, SRBD1, POGK, ABCA3, GABRA2, TMOD2, KLF2, ISL1, OCLN, C14orf93, DMRT3, AARD,
WNK2, CRH, NDRG1, ABHD17A, GPR19, MTFP1, IL2RA, ZFYVE16, NARF, WASF1, NUCB2, TRIM33, RPS13, JAK2, IQSEC1, PEX16, OGT, NFU1, GAK, LURAP1L, ATP6V0E1, UPP1, EHBP1, PRKAR2B, ZNF142,
MAB21L4, RAB5A, MANBA, FBXW4, ZNF785, SPAG16, LY6E, PITPNB, CRELD1, ARHGEF10, GIT2, GALNT2, SMYD2, TAP2, RPL23, NR1D1, METRN, RPS6KA3, GTF2B, CNOT10, CNOT3, KATNA1, GALNT16, DYRK3, CORO1C,
MLEC, KDM3A, NCAPH2, ANKLE2, PLEKHA8, RNF111, UNC5D, NETO2, SLC22A4, TIMM29, ABI1, PGRMC1, PEX2, PARP14, MTFMT, PRSS3, AKAP7, SEPTIN7, BRD4, RWDD4, SGCE, TMX2, PUS3, CD99L2, ETNK2,
ARHGEF4, PTPN9, UTP23, MLYCD, DCTN1, ZNF202, CFTR, TMEM141, MFN1, CREB3L4, RGPD5, SCHIP1, PPAN, SEPTIN4, C9orf85, AGA, AQP11, NCAPD3, COPS8, PLK3, TPPP3, SLC9A1, LATS1, SRY, ZNF296,
ACTR3B, URGCP, CNIH3, COQ2, TMEM65, MUC1, EEF1E1, LMAN2, TTC22, GTF2F1, TUFM, DDX5, MDN1, CAMK2N2, CRYZ, NOVA1, RHPN1, GNA12, MYO1B, TPD52L1, EIF1B, CELSR2, THBS3, SRA1, NRDC,
EVI5, TTC14, B3GNT5, TEKT2, RASSF6, MBD3, CSK, TMEM9B, IDE, CBARP, HDAC11, MRPL45, ABHD3, SLC25A33, MPLKIP, MIPEP, STAU2, RHBDF2, ENAH, SETD6, SLC40A1, REV3L, ST7, TMUB2, HNF4A,
EFNA5, RPA2, ZMAT2, ZNF251, PI4K2A, UNC5C, SUMF1, CCDC85C, GPR160, KCTD14, GUCY1A2, DDX49, APBA3, SEH1L, RAB1A, NAGLU, RAB2A, ZNF880, UFC1, ESF1, ZFP37, POLE3, ASTE1, DPP6, HMGN5,
CHKA, SLC35F4, OTUB1, ATOSA, SFT2D2, PIGZ, MMUT, LETM1, DGKD, PSMA6, JADE1, EHD1, NUBP1, WWOX, STAM2, ABR, DLGAP4, PDAP1, CERS6, PDK3, TCIRG1, HDGFL3, SRRM3, ARGLU1, COQ10B,
ZFTRAF1, ARMCX1, ETNK1, MNAT1, RITA1, CIP2A, DPH5, HNRNPU, DDX42, TRAPPC6A, ATXN7L3, TRMT9B, SPRY1, WDR11, NPC1, ZNF772, DSCAM, GLA, ACER3, HCFC1, DKC1, TRAK2, POGLUT3, RAE1, RPS6KC1,
PPP1R35, GPAT4, THOC7, RPN1, KCNC1, ZNF576, ICMT, CALY, NLGN4Y, GNB3, ACAD11, RANBP9, MAP6, DAD1, GALNTL6, ZNF75D, RPRM, MASTL, TOLLIP, PNMA6A, SPINK4, ZNF460, P3H3, AQP10, INSIG1,
MICAL3, NGLY1, SAC3D1, SF3B3, NFATC2, FANCC, ZMYM6, ATP10D, ZNF571, LAMP2, TSLIG2, HSD17B8, ZNF607, RNF138, ARHGAP24, NCAM1, TMEM220, SPTLC1, ZNF219, KLF4, NCSTN, UBE2D1, RXRG, SNCG, TM7SF2,
MRPL43, NOP14, SFI1, DEK, SERPINA1, CADPS2, INTS11, WNT5A, SLC60A1, GPC2, CDC42BPB, ICAM1, FRA10AC1, NRSN2, RGP1, OSBPL9, MBNL2, DEGS2, PPP1R3D, FKBP3, EIF2A, LMX1B, SDCCAG8, RNF19A, SETX,
AP3S2, HAPSTR1, CARD16, MRM3, SLC38A7, EIF2B2, LYST, TRMT10C, LSM3, C6orf62, TRAK1, ARMCX4, CORO2A, ISCA2, SH3BGRL2, TOMM34, NPEPL1, PRXL2B, ZBTB33, MSH2, PPP6R2, USP4, AK5, MFSD12, DNMT1,
PIP4K2C, CRBN, MAPK13, CSNK1A1, RASA1, PRPF40A, GCA, PAQR6, DNM1L, CAPN1, SLC25A43, HNRNPA0, TPMT, SEL1L, DDRGK1, RABGEF1, EIF4A2, SACK1H, TRIB1, MIER3, L2HGDH, FLRT3, ENTPD6, PRKAG1, CCDC125,
NFIA, CTSC, CDC42EP3, AMDHD2, DNPH1, SUMO3, AIG1, INTS14, ZNF227, DIRAS2, VEGFB, MICAL1, GPR27, SETD7, COX4I1, ASNS, MAF1, CLPP, ETV1, PRKAA1, PIK3AP1, PHKA2, RPL26L1, SLC7A4, NOM1,
ADRA2C, LNPK, SNRPB2, USP8, LACTB2, TRAPPC8, RPL34, CTU2, GTF3C3, MST1, PTGFRN, CD7, CIB2, ECEL1, MPRIP, DBI, KDM5C, PPRC1, NFAT5, TMEM179B, COX7A2, UBE2L3, CSTPP1, POLR3G, GTF3A,
C12orf75, HARBI1, THSD7A, ELMOD3, MSTO1, NPPC, SPOP, FSD1L, UGT2A3, PEPD, ZNF260, MISP3, ZCCHC7, GRHPR, DRAP1, COPRS, CIRSR, RPL3, SEC13, TMEM8B, EHD3, CYFIP1, RHOG, RGCC, FASTKD3,
SNHG32, RAB29, SMIM20, SAXO6, CACNB2, CCDC61, USP36, CENPQ, TWF1, DST, TSPYL2, NOP56, RNF212, LRP1, GOLGA7B, GAMT, ZKSCAN5, ATP5PD, TMEM147, IKZF3, CD44, PCNX4, SUMO1, UBE2D4, MLIP,
RCC1L, CATSPER2, SEMA4D, SIL1, PTRH1, ABCG1, NAPG, ID2, PPCDC, GFER, JMJD1C, DBNL, ENTPD3, USP10, EGR2, PTCH1, FAXDC2, FNIP1, CSE1L, PREB, SLF1, KMT2A, XKR8, RPS8, IGSF3,
DORIP1, KCNT2, DTNB, SNRNP48, GZF1, PIP4P2, CMTM6, DPF1, MRPL57, MTMR1, SLC9A2, KY, HNF1B, BOLA2B, KATNB1, CCDC112, SEPTIN6, RIDA, OCRL, C6orf136, PTPRA, SELENOW, PHAX, NDUFB5, PRDX1,
TSPOAP1, PPP6C, FEM1C, CAMSAP3

Cells: stem cell-derived islets (pancreatic islet)
Setup: Timecourse, 10 Weeks, Exposure to allogeneic peripheral blood mononuclear cells (PBMCs)
Phenotype: cell proliferation
